RBM15 (DataSet_02_171)
Homo sapiens, KnockTF

Method: differential expression after knockdown or knockout of a transcription factor or cofactor; direction is not given

Most changed genes, in the source's order (500):
ACSM2B, SH3TC1, TEDC1, GNAL, ZNF682, PRDM16, ATP13A4, SDK1, NOTCH3, BCHE, GALNT3, FGFR1, DGKI, TMPRSS15, NLRC5, EBF1, EPHA2, DOCK5, ERMN, TNFRSF11A, CDH23, RYR3, SPOCK2, ADAMTSL3, PKD1L1,
TTC39C, C9orf153, SLC25A27, HOMER2, LGSN, MYH7B, CFAP299, ROPN1L, PADI4, STC1, WDR72, SPOCD1, P2RY11, TBC1D10C, SSH3, ITGA10, IRF8, H19, SLC6A2, MLLT3, TUBG2, PGM1, SIPA1L2, ADAMTS17, SOX13,
LRP1B, EFCAB6, SLC38A3, KRT222, TBC1D26, CNKSR1, TNFSF13, PLEKHG6, YBX2, RGS9, MDGA1, ANO3, S1PR1, ZNF843, CCDC149, TNFRSF10C, ATP8A1, KCNG1, ZAP70, ANO1, BCL2A1, HKDC1, FMN1, SATB1, PRDM11,
SUSD4, ZG16B, SFN, PALM2AKAP2, FSTL5, ITGA6, AMH, LTF, A1BG, MTUS1, ARK2C, HMCN1, DNASE1L2, CRYBG2, PSD, DSCR9, MUC12, SCN4A, RAB37, TRPV6, EPB41L4A, PLXDC1, TFPI2, POU2F3, SUN3,
ALDH8A1, WDR97, FGG, H1-4, KATNAL2, PNPLA3, MAMDC4, SLC1A2, TBC1D30, LTBP2, TM4SF1, CHSY3, SRCIN1, H4C4, GATM, BEST4, IGFBP3, COL4A2, PTPRN, KCNE1, NECAB1, MZB1, PPP1R1C, ZFP57, GNAO1,
SNORD22, SNORA71A, ODAD3, GRAMD1B, HES2, CAMK2A, MMP13, TGFB1I1, SLC26A1, DISC1, SCG5, KIRREL1, PIWIL3, MAGED4B, CTSE, MGC16275, PLA2G3, ZNF385D, ABCA6, TTC23L, CPA5, GPX7, DND1, IL32, SULT2B1,
TGFBI, CCDC102A, XKR6, FRMD3, SYN3, ARHGEF17, PLCD4, PKD1L2, EFCAB5, ABHD1, AMDHD2, GPAT2, TMEM88, FRMD4B, CLEC18C, KREMEN2, CLMN, GUCY1B2, FNTB, MEGF11, RBMS1, MAGEA11, AFP, RNF183, S100A2,
FAM106A, BCAS4, PPP3CA-DT, SIGLEC6, HNF4A, USP6, SHC2, LRRC32, SYT14, UBASH3B, CD200R1, SLC45A2, ANGPTL4, HSD11B2, TMEM207, PCDHGB6, PCDHGB7, TGM1, SULT1A3, PMFBP1, SLC8A2, OTOP2, ZC3H11D, RPL21P28, RSPH4A,
THAP10, HBQ1, SLC22A17, IFIT2, GRIA2, STAT4, SPARCL1, NLRX1, DTX3, STAP1, TLN2, SLC4A3, CMTM7, CXorf58, CD3E, ZNF358, GLYAT, HES4, RPUSD1, VIPR1, BTN1A1, EDA2R, NLGN4X, ASB5, SYCE1,
SLC35F3, CFHR1, TMEM200B, GNB3, NEDD9, SFRP5, KLRC3, H3C2, NDRG4, CDRT4, APOC1P1, AFM, SLC4A9, GABRA2, CTXN1, C15orf62, UGT1A10, BST1, BICDL1, ADHFE1, ZNF22-AS1, ZNF610, AKR1B10, SLEAR, GOLGA8IP,
SLC4A5, MPZL2, BACH2, CPNE5, HCST, CPA2, TMPRSS5, SLC6A19, TRMT61A, PDGFRB, CD74, FER1L4, SLC24A2, COMTD1, SERINC4, LIMS3, TAPBPL, TCN1, CD4, RTN4R, KCNA7, NPR3, KIF17, BMP2, TRPC4,
CRB1, KCP, FRAS1, GRIP2, MYO10, ASB15, TMEM47, KCNE4, PTGIR, NFASC, PHKG1, LDHD, IRS1, PLEKHN1, LIAT1, DNAJB13, MYH6, LPA, TSPYL3, DMKN, ESPN, GRIP1, SPATA9, TMEM92, EGFL7,
ARAP2, TSPO, GCNT1, FOXD1, RHPN1, TNS4, ADCY9, CLVS2, UBTD1, ARHGEF19, LRATD2, NME3, SLC5A5, BMP6, HMX2, HESX1, PLCZ1, SLC6A13, TYROBP, TUBA3D, CDH7, XG, XIRP2, SLC26A5, HOXD8,
THBD, SOX18, ECHDC2, RPS6KA2, LAMA2, SAP25, KCNMB4, ZP1, FAM151B, LY6G6C, IL18RAP, TNK1, B4GALNT4, C1orf226, HPX, ENG, NDUFB7, KISS1R, UBASH3A, ATP1A2, UPB1, FGD1, KLF8, WFIKKN1, IL17RD,
ST14, ADCY1, BOLA1, ARHGAP30, OR2H1, DACH1, RNF208, DTNA, TULP2, CCDC148, FADS3, EYS, FAM53A, DDTL, PI15, PIK3R5, FARP1, MNDA, MYBPHL, SUGT1P3, H2AC15, IGDCC4, CUBN, MPP2, IQSEC3,
LRAT, MORN3, CXADR, RNF212, ENPP1, SLC16A5, SNORA71B, DHH, CMKLR1, SPHK2, PDIA2, SPEN-AS1, SERINC2, EFNB1, KLHL4, ATP4A, PLSCR2, PURG, INCA1, ZNF568, TMEM232, GFAP, RNASE4, TIMP3, CCL26,
TMEM86B, SLC11A1, ROS1, PRUNE2, CTLA4, FADS6, TIGD3, MYO1H, C21orf58, FCER1A, EVI2B, F12, KLHL17, CADPS2, CCDC110, PLEKHG2, DYNC2H1, CNIH3, NEURL2, PRTG, EFHB, BRSK2, CYTIP, TRAPPC5, LINGO1,
PARD6A, DCST2, MOV10L1, FBXO15, PTAFR, TEF, HYDIN, UFSP1, SLCO3A1, TUBA8, LCN6, LOC100287042, PPP1R3F, CD274, DBIL5P, DIPK1A, PPP2R3A, CDK18, TMEM40, SULT1C4, POLR2L, GUSBP1, RPPH1, PLPP2, FASN,
ACOXL, EMID1, EPB41L1, NCLN, GAS7, FAS, SLC9A7, CHGB, MYLK2, CRYBG1, VNN2, GBP1, ABCG2, TEK, DUSP4, SOX4, MATN3, MATN2, EMILIN1, TMEM132B, SLC22A14, ATP10D, DCDC2, CDHR1, SEMA3D,
FGD5, GRIN2C, SCN3B, PKHD1, NBEA, B3GNT8, SPATA13, MRGPRX2, CLCN1, ZNF470, ATL1, ZFP2, IGFL4, CD320, SLC22A4, SLC26A10P, IFI27, MAP4K1, ODAD4, SMPD3, EML1, NR3C2, LSP1, PPP1R13B, ARMC9
